LY-294002-328
Homo sapiens, Harmonizome dataset CMAP Signatures of Differentially Expressed Genes for Small Molecules

Set type: small molecule perturbation
Association: gene-small molecule associations by differential expression of gene following small molecule perturbation
Measurement: gene expression by microarray

Increased expression (100):
- RPS2 (ribosomal protein S2)
- CCNG2 (cyclin G2)
- CKAP2 (cytoskeleton associated protein 2)
- FASTK (Fas activated serine/threonine kinase)
- SNAPC4 (small nuclear RNA activating complex polypeptide 4)
- CALHM2 (calcium homeostasis modulator family member 2)
- NR2F2 (nuclear receptor subfamily 2 group F member 2)
- HDGFL3 (HDGF like 3)
- PILRB (paired immunoglobin like type 2 receptor beta)
- H3C10 (H3 clustered histone 10)
- ESR1 (estrogen receptor 1)
- YIPF2 (Yip1 domain family member 2)
- HINFP (histone H4 transcription factor)
- GPR3 (G protein-coupled receptor 3)
- TRIO (trio Rho guanine nucleotide exchange factor)
- RAB40B (RAB40B, member RAS oncogene family)
- TMED1 (transmembrane p24 trafficking protein 1)
- KDM4B (lysine demethylase 4B)
- CD2AP (CD2 associated protein)
- RGS3 (regulator of G protein signaling 3)
- SMAD3 (SMAD family member 3)
- ITM2B (integral membrane protein 2B)
- GLS (glutaminase)
- VRK3 (VRK serine/threonine kinase 3)
- COX5B (cytochrome c oxidase subunit 5B)
- L1CAM (L1 cell adhesion molecule)
- ACTN1 (actinin alpha 1)
- MYL12B (myosin light chain 12B)
- DYRK4 (dual specificity tyrosine phosphorylation regulated kinase 4)
- CBFA2T2 (CBFA2/RUNX1 partner transcriptional co-repressor 2)
- FKBP8 (FKBP prolyl isomerase 8)
- BICRA (BRD4 interacting chromatin remodeling complex associated protein)
- WIZ (WIZ zinc finger)
- ANKRD28 (ankyrin repeat domain 28)
- H2AC11 (H2A clustered histone 11)
- MBNL2 (muscleblind like splicing regulator 2)
- WSB1 (WD repeat and SOCS box containing 1)
- BIK (BCL2 interacting killer)
- ECE1 (endothelin converting enzyme 1)
- N4BP2L2 (NEDD4 binding protein 2 like 2)
- BMAL1 (basic helix-loop-helix ARNT like 1)
- ERG28 (ergosterol biosynthesis 28 homolog)
- GLG1 (golgi glycoprotein 1)
- GOLPH3L (golgi phosphoprotein 3 like)
- RSL1D1 (ribosomal L1 domain containing 1)
- CCDC85C (coiled-coil domain containing 85C)
- RHOD (ras homolog family member D)
- TXNIP (thioredoxin interacting protein)
- H2AC6 (H2A clustered histone 6)
- AXIN1 (axin 1)
- RAPGEF2 (Rap guanine nucleotide exchange factor 2)
- SIDT2 (SID1 transmembrane family member 2)
- BTG1 (BTG anti-proliferation factor 1)
- RPL15 (ribosomal protein L15)
- CUL4B (cullin 4B)
- SCYL3 (SCY1 like pseudokinase 3)
- BCL6 (BCL6 transcription repressor)
- CCDC28A (coiled-coil domain containing 28A)
- ATG14 (autophagy related 14)
- CDK9 (cyclin dependent kinase 9)
- ATP6V0E1 (ATPase H+ transporting V0 subunit e1)
- BTBD2 (BTB domain containing 2)
- SETD4 (SET domain containing 4)
- H1-10 (H1.10 linker histone)
- ZNF394 (zinc finger protein 394)
- CRIPT (CXXC repeat containing interactor of PDZ3 domain)
- CIRBP (cold inducible RNA binding protein)
- ADISSP (adipose secreted signaling protein)
- INPP5K (inositol polyphosphate-5-phosphatase K)
- STAM2 (signal transducing adaptor molecule 2)
- PTOV1 (PTOV1 extended AT-hook containing adaptor protein)
- CCSER2 (coiled-coil serine rich protein 2)
- TNK2 (tyrosine kinase non receptor 2)
- HLA-G (major histocompatibility complex, class I, G)
- CHMP5 (charged multivesicular body protein 5)
- ATXN2 (ataxin 2)
- SIGMAR1 (sigma receptor chaperone 1)
- WWTR1 (WW domain containing transcription regulator 1)
- KRCC1 (lysine rich coiled-coil 1)
- TBC1D17 (TBC1 domain family member 17)
- MED20 (mediator complex subunit 20)
- PSMD5 (proteasome 26S subunit, non-ATPase 5)
- DYRK1B (dual specificity tyrosine phosphorylation regulated kinase 1B)
- GPRC5C (G protein-coupled receptor class C group 5 member C)
- E2F4 (E2F transcription factor 4)
- ATP9A (ATPase phospholipid transporting 9A)
- CITED2 (Cbp/p300 interacting transactivator with ED-rich tail 2)
- HBP1 (HMG-box transcription factor 1)
- CTAGE9 (CTAGE family member 9)
- C6orf47 (chromosome 6 open reading frame 47)
- BCL10 (BCL10 immune signaling adaptor)
- LGALS1 (galectin 1)
- AKAP9 (A-kinase anchoring protein 9)
- DHX8 (DEAH-box helicase 8)
- KLHL24 (kelch like family member 24)
- BAIAP2 (BAR/IMD domain containing adaptor protein 2)
- BNIP3L (BCL2 interacting protein 3 like)
- LIN7C (lin-7 cell polarity scaffold C)
- VAMP1 (vesicle associated membrane protein 1)
- PCGF1 (polycomb group ring finger 1)

Decreased expression (96):
- PREX2 (phosphatidylinositol-3,4,5-trisphosphate dependent Rac exchange factor 2)
- GABRA4 (gamma-aminobutyric acid type A receptor subunit alpha4)
- CAV3 (caveolin 3)
- STAT4 (signal transducer and activator of transcription 4)
- IFNA4 (interferon alpha 4)
- THBS4 (thrombospondin 4)
- CCDC71 (coiled-coil domain containing 71)
- GCKR (glucokinase regulator)
- SPHK1 (sphingosine kinase 1)
- TBR1 (T-box brain transcription factor 1)
- YKT6 (YKT6 vesicular SNARE protein)
- ADAMTS13 (ADAM metallopeptidase with thrombospondin type 1 motif 13)
- CST8 (cystatin 8)
- EXOSC9 (exosome component 9)
- SOX21 (SRY-box transcription factor 21)
- MAP6D1 (MAP6 domain containing 1)
- PLEK2 (pleckstrin 2)
- C5 (complement C5)
- CDC42EP1 (CDC42 effector protein 1)
- SH2D2A (SH2 domain containing 2A)
- VSIG10 (V-set and immunoglobulin domain containing 10)
- MVP (major vault protein)
- NRSN2 (neurensin 2)
- SAG (S-antigen visual arrestin)
- EPHA4 (EPH receptor A4)
- SYT2 (synaptotagmin 2)
- MT3 (metallothionein 3)
- FANCF (FA complementation group F)
- TMPRSS5 (transmembrane serine protease 5)
- SLC9A1 (solute carrier family 9 member A1)
- DSG3 (desmoglein 3)
- CCL11 (C-C motif chemokine ligand 11)
- NAA80 (N-alpha-acetyltransferase 80, NatH catalytic subunit)
- RAD54L (RAD54 like)
- RPGRIP1 (RPGR interacting protein 1)
- CEBPA (CCAAT enhancer binding protein alpha)
- NCS1 (neuronal calcium sensor 1)
- CD1A (CD1a molecule)
- PLA2G2A (phospholipase A2 group IIA)
- FOXRED2 (FAD dependent oxidoreductase domain containing 2)
- PAFAH1B2 (platelet activating factor acetylhydrolase 1b catalytic subunit 2)
- MEIS1 (Meis homeobox 1)
- LUZP1 (leucine zipper protein 1)
- EPHA2 (EPH receptor A2)
- POU5F1B (POU class 5 homeobox 1B)
- OCLM
- GNA14 (G protein subunit alpha 14)
- STARD8 (StAR related lipid transfer domain containing 8)
- CHRNB2 (cholinergic receptor nicotinic beta 2 subunit)
- RGSL1 (regulator of G protein signaling like 1)
- COA7 (cytochrome c oxidase assembly factor 7)
- DUSP9 (dual specificity phosphatase 9)
- MOB3B (MOB kinase activator 3B)
- LAIR2 (leukocyte associated immunoglobulin like receptor 2)
- MYOZ3 (myozenin 3)
- VIPR1 (vasoactive intestinal peptide receptor 1)
- MYOC (myocilin)
- CDH18 (cadherin 18)
- PHACTR4 (phosphatase and actin regulator 4)
- CSAD (cysteine sulfinic acid decarboxylase)
- ILKAP (ILK associated serine/threonine phosphatase)
- TUBA4B (tubulin alpha 4b)
- KIR2DL5A (killer cell immunoglobulin like receptor, two Ig domains and long cytoplasmic tail 5A)
- GPR12 (G protein-coupled receptor 12)
- DPEP1 (dipeptidase 1)
- F13A1 (coagulation factor XIII A chain)
- C8B (complement C8 beta chain)
- DMTN (dematin actin binding protein)
- HSPA2 (heat shock protein family A (Hsp70) member 2)
- RDH5 (retinol dehydrogenase 5)
- IFI35 (interferon induced protein 35)
- LRRC49 (leucine rich repeat containing 49)
- NIPAL2 (NIPA like domain containing 2)
- STAC (SH3 and cysteine rich domain)
- DCAF4 (DDB1 and CUL4 associated factor 4)
- SLC35G2 (solute carrier family 35 member G2)
- KIR2DS1 (killer cell immunoglobulin like receptor, two Ig domains and short cytoplasmic tail 1)
- CYP2B7P (cytochrome P450 family 2 subfamily B member 7, pseudogene)
- GALR3 (galanin receptor 3)
- KCNC3 (potassium voltage-gated channel subfamily C member 3)
- NOL6 (nucleolar protein 6)
- IL15RA (interleukin 15 receptor subunit alpha)
- RAB30 (RAB30, member RAS oncogene family)
- KRT32 (keratin 32)
- MED9 (mediator complex subunit 9)
- ATP1B2 (ATPase Na+/K+ transporting subunit beta 2)
- FXYD6 (FXYD domain containing ion transport regulator 6)
- FMO6P (flavin containing dimethylaniline monoxygenase 6, pseudogene)
- HTR6 (5-hydroxytryptamine receptor 6)
- TSPO2 (translocator protein 2)
- EVPL (envoplakin)
- SLC10A1 (solute carrier family 10 member 1)
- TMEM242 (transmembrane protein 242)
- EIF2B3 (eukaryotic translation initiation factor 2B subunit gamma)
- KLHL3 (kelch like family member 3)
- TMEM176A (transmembrane protein 176A)
